Organism: Mus musculus
Source: Enrichr library HDSigDB Mouse 2021
Set type: gene signatures collected for Huntington's disease research
Resource: https://www.hdinhd.org/

Genes (145):
- Actn2 (actinin alpha 2)
- Adra1b (adrenergic receptor, alpha 1b)
- Amdhd1 (amidohydrolase domain containing 1)
- Ano3 (anoctamin 3)
- Anxa3 (annexin A3)
- Aox1 (aldehyde oxidase 1)
- Aqp3 (aquaporin 3)
- Arl4c (ADP-ribosylation factor-like 4C)
- Asb2 (ankyrin repeat and SOCS box-containing 2)
- Aunip (aurora kinase A and ninein interacting protein)
- B3glct (beta-3-glucosyltransferase)
- Barhl1 (BarH like homeobox 1)
- Bcl11a (BCL11 transcription factor A)
- Bdkrb2 (bradykinin receptor, beta 2)
- Bean1 (brain expressed, associated with Nedd4, 1)
- Bend5 (BEN domain containing 5)
- Bmerb1 (bMERB domain containing 1)
- Bmp5 (bone morphogenetic protein 5)
- Bmper (BMP-binding endothelial regulator)
- Cd247 (CD247 antigen)
- Cdh23 (cadherin related 23 (otocadherin))
- Cdh7 (cadherin 7, type 2)
- Cdh8 (cadherin 8)
- Cdhr3 (cadherin-related family member 3)
- Chgb (chromogranin B)
- Chrd (chordin)
- Chrm3 (cholinergic receptor, muscarinic 3, cardiac)
- Chst8 (carbohydrate sulfotransferase 8)
- Cited2 (Cbp/p300-interacting transactivator, with Glu/Asp-rich carboxy-terminal domain, 2)
- Clstn2 (calsyntenin 2)
- Cnn1 (calponin 1)
- Cntn3 (contactin 3)
- Cplx3 (complexin 3)
- Cpne9 (copine family member IX)
- Ctxn3 (cortexin 3)
- Cyp26b1 (cytochrome P450, family 26, subfamily b, polypeptide 1)
- Dach2 (dachshund family transcription factor 2)
- Ddit4l (DNA-damage-inducible transcript 4-like)
- Dennd1c (DENN domain containing 1C)
- Dgkg (diacylglycerol kinase, gamma)
- Dmkn (dermokine)
- Doc2a (double C2, alpha)
- Ecm1 (extracellular matrix protein 1)
- Efhd2 (EF hand domain containing 2)
- Efr3a (EFR3 homolog A)
- Egflam (EGF-like, fibronectin type III and laminin G domains)
- Elmo1 (engulfment and cell motility 1)
- Ephb3 (Eph receptor B3)
- Esrrg (estrogen-related receptor gamma)
- Esyt3 (extended synaptotagmin-like protein 3)
- Fam163a (family with sequence similarity 163, member A)
- Fam43a (family with sequence similarity 43, member A)
- Fat2 (FAT atypical cadherin 2)
- Fgf5 (fibroblast growth factor 5)
- Fosl2 (fos-like antigen 2)
- Frem3 (Fras1 related extracellular matrix protein 3)
- Gabbr2 (gamma-aminobutyric acid type B receptor subunit 2)
- Gabrd (gamma-aminobutyric acid (GABA) A receptor, subunit delta)
- Gadl1 (glutamate decarboxylase-like 1)
- Gbp2b (guanylate binding protein 2b)
- Gpc5 (glypican 5)
- Grik1 (glutamate receptor, ionotropic, kainate 1)
- Grm8 (glutamate receptor, metabotropic 8)
- Gulp1 (GULP, engulfment adaptor PTB domain containing 1)
- Hcrtr2 (hypocretin (orexin) receptor 2)
- Hopx (HOP homeobox)
- Hs3st4 (heparan sulfate (glucosamine) 3-O-sulfotransferase 4)
- Hspb3 (heat shock protein family B (small) member 3)
- Igfbp3 (insulin-like growth factor binding protein 3)
- Igsf21 (immunoglobulin superfamily, member 21)
- Il1rapl2 (interleukin 1 receptor accessory protein-like 2)
- Irx2 (Iroquois homeobox 2)
- Kcnc2 (potassium voltage gated channel, Shaw-related subfamily, member 2)
- Kcnj6 (potassium inwardly-rectifying channel, subfamily J, member 6)
- Kcnq5 (potassium voltage-gated channel, subfamily Q, member 5)
- Kcns2 (K+ voltage-gated channel, subfamily S, 2)
- Kcnv1 (potassium channel, subfamily V, member 1)
- Krt18 (keratin 18)
- Lemd1 (LEM domain containing 1)
- Lmo3 (LIM domain only 3)
- Loxl2 (lysyl oxidase-like 2)
- Mme (membrane metallo endopeptidase)
- Ms4a7 (membrane-spanning 4-domains, subfamily A, member 7)
- Ndst4 (N-deacetylase/N-sulfotransferase (heparin glucosaminyl) 4)
- Neto1 (neuropilin (NRP) and tolloid (TLL)-like 1)
- Neurod2 (neurogenic differentiation 2)
- Ngef (neuronal guanine nucleotide exchange factor)
- Nrep (neuronal regeneration related protein)
- Nrn1l (neuritin 1-like)
- Nxph2 (neurexophilin 2)
- Nxph3 (neurexophilin 3)
- Pcp4l1 (Purkinje cell protein 4-like 1)
- Pde2a (phosphodiesterase 2A, cGMP-stimulated)
- Pkib (protein kinase inhibitor beta, cAMP dependent, testis specific)
- Pla2g3 (phospholipase A2, group III)
- Plbd1 (phospholipase B domain containing 1)
- Plpp4 (phospholipid phosphatase 4)
- Ppl (periplakin)
- Prkce (protein kinase C, epsilon)
- Prr16 (proline rich 16)
- Prss23 (serine protease 23)
- Prss3l (serine protease 3 like)
- Ptx3 (pentraxin related gene)
- Pwwp3b (PWWP domain containing 3B)
- Qrfpr (pyroglutamylated RFamide peptide receptor)
- Rasgrp1 (RAS guanyl releasing protein 1)
- Rassf5 (Ras association (RalGDS/AF-6) domain family member 5)
- Rgs1 (regulator of G-protein signaling 1)
- Rgs6 (regulator of G-protein signaling 6)
- Rgs8 (regulator of G-protein signaling 8)
- Rspo4 (R-spondin 4)
- Sdk2 (sidekick cell adhesion molecule 2)
- Sema3a (sema domain, immunoglobulin domain (Ig), short basic domain, secreted, (semaphorin) 3A)
- Sfrp1 (secreted frizzled-related protein 1)
- Slc17a7 (solute carrier family 17 (sodium-dependent inorganic phosphate cotransporter), member 7)
- Slc24a4 (solute carrier family 24 (sodium/potassium/calcium exchanger), member 4)
- Slc25a23 (solute carrier family 25 (mitochondrial carrier; phosphate carrier), member 23)
- Slit3 (slit guidance ligand 3)
- Sohlh1 (spermatogenesis and oogenesis specific basic helix-loop-helix 1)
- Spon2 (spondin 2, extracellular matrix protein)
- St6galnac5 (ST6 (alpha-N-acetyl-neuraminyl-2,3-beta-galactosyl-1,3)-N-acetylgalactosaminide alpha-2,6-sialyltransferase 5)
- Stac2 (SH3 and cysteine rich domain 2)
- Steap3 (STEAP family member 3)
- Stum (mechanosensory transduction mediator)
- Stxbp5l (syntaxin binding protein 5-like)
- Syn2 (synapsin II)
- Syt1 (synaptotagmin I)
- Syt10 (synaptotagmin X)
- Tafa1 (TAFA chemokine like family member 1)
- Tafa2 (TAFA chemokine like family member 2)
- Thsd7b (thrombospondin, type I, domain containing 7B)
- Tinag (tubulointerstitial nephritis antigen)
- Tll1 (tolloid-like)
- Tmem61 (transmembrane protein 61)
- Tmem74b (transmembrane protein 74B)
- Trappc3l (trafficking protein particle complex 3 like)
- Try5 (trypsin 5)
- Tspan2 (tetraspanin 2)
- Vav1 (vav guanine nucleotide exchange factor 1)
- Veph1 (ventricular zone expressed PH domain-containing 1)
- Vsig8 (V-set and immunoglobulin domain containing 8)
- Wfikkn2 (WAP, follistatin/kazal, immunoglobulin, kunitz and netrin domain containing 2)
- Zfpm2 (zinc finger protein, multitype 2)
- Zic1 (zinc finger protein of the cerebellum 1)
- Zic2 (zinc finger protein of the cerebellum 2)

Gene set: Markers Of Arcuate Nucleus Of Medulla In Myelencephalon PMID22996553
Study: PMID:22996553
